Set: icSARS CoV_12Hour_None_GSE37827
Species: Homo sapiens
Database: Harmonizome dataset GEO Signatures of Differentially Expressed Genes for Viral Infections
Study: GSE37827
Link: http://www.ncbi.nlm.nih.gov/geo/query/acc.cgi?acc=GSE37827
Set type: virus perturbation
Association: gene-virus associations by differential expression of gene following viral infection
Measurement: gene expression by microarray

Increased expression (300):
PAX9, LOC645984, CYREN, RBM22, SLITRK4, LGALS14, GOLGA2, PPBPP2, ATRX, LOC100131150, GOLGA1, LARS1, LOC221814, CXXC5, TAPT1, LOC401320, PHF24, KLHL36, BCLAF1, TAS2R38, SPRY3, CEP170, C1orf162, EIF2A, C3orf36,
PTK2, FABP3, LOC643406, MICOS10P1, CENPT, EPOR, C8orf17, SIRT2, PIGA, CYBB, IP6K2, L3MBTL1, SLITRK2, PRND, HSFY2, ZNF317, GUSBP4, KLF4, RBM19, LARP1, LRRC37A4P, OIT3, CACNG7, FXR1, HS3ST1,
SEMA6A, GNB1, SPDYE5, LOC100132661, SLC51A, SMC1B, SMAD7, AHCYL1, LOC100133050, SLC38A2, FGF23, CCDC50, RAD9A, SYNDIG1, PKD1L2, TPGS2, VPS13C, AVIL, BTNL2, PDXDC2P-NPIPB14P, MRPS2, VWA1, GRAMD1A, CHD6, CD99,
SYP, NPEPPS, TRA2B, CCDC174, RPL34-DT, NAF1, OK/SW-CL.36, LOC100131826, EEPD1, GRAMD2A, NFE2, UBXN1, GTSF1L, GTSE1, NT5C2, DYNLT5, CCDC137, CEBPZ, LRP2, JSRP1, CENPL, ZNF546, CD34, ASCL1, HUWE1,
PAEP, RALGAPA1, ALDH8A1, FAM120A, MYL9, SOX15, GALNT10, CMAHP, GSK3B, SCRT1, MIS18BP1, CACNA2D3, ACTRT1, SLC25A5, BDP1, LOC284648, TIRAP, BBIP1, ANKRD20A5P, SLC23A3, SNRPN, RUFY3, ELMOD3, SUSD6, DUOX1,
PHF20L1, SMARCA5, ZCCHC14, LILRB1, RCVRN, LOC100505650, ATF1, SND1-IT1, LURAP1, SCN9A, RNF125, ADD1, EHF, SLC26A7, HOXD8, DOCK7, DKK2, SLC5A10, SLFN13, TNFRSF6B, H2BC5, MGAT5B, LOC399491, GABRR2, FRAS1,
HSPB1, DES, KIAA0040, KRT15, ERV3-2, EIF2B3, CSNK1G1, GOLGA8A, LOC100130071, HFE, EFHD2, MIB1, LINC00597, FAM193B, ANKRD20A2P, NDST1, SPACA7, LSM11, PLK1, CHD9, MGC39545, PLPP7, GGT8P, AGPAT4-IT1, ZDHHC11,
MAPDA, DGLUCY, H2BC14, CIAO1, KIF11, MXRA7, YWHAZ, WDR73, SEC31A, MAP4K4, MIR155HG, SNX9, ZNF432, LAT, CLK4, RPL23AP53, OSBPL8, P4HTM, OSBPL3, SLC25A23, XCL1, SPAG5, TIMP2, DNAH17, CCDC91,
SETD5, DENND5B, AP1G1, MEAF6, ADAM17, ITPKB, DSG3, TACSTD2, UPF2, SAFB, CPT1B, CAMK2N1, PLK4, DAD1, CCT6A, FLJ21369, JMJD1C, NEK1, LOC284344, LOC100128176, CEP152, GRB2, MIR9-1HG, EPSTI1, CENPS,
CAPRIN2, MAP2, CEP85L, COX20, TTTY7, MTR, HM13, CELSR2, KDM2A, TBC1D1, FLJ13744, DIAPH3, PARP14, TLCD2, AMZ1, TLR5, YWHAE, ATG2A, PMAIP1, PPP2R2D, CDK14, CASZ1, TOP6BL, DSPP, ZNF615,
RBFOX2, SH3RF2, RCCD1, KCNK16, LOC100130193, COL8A1, MRE11, LOC646976, COASY, HOXA6, UBR5, RPS15, SIM2, KCNMB2, APOD, SDHAP2, MRPS21, SLC9C2, MBNL1, CALCOCO1, CCDC172, RC3H2, KBTBD3, TLE1, PHYHD1,
MFSD6L, RBMS3, RRP9, UBAP2L, RAPGEF4, NCOR1, SCRN1, HSP90AA1, VSTM4, FBXO11, PIH2, CLBA1, ZIC4, CCDC150, DAPK1, PLGLB1, DNAH11, TAS2R46, RPL35, MIPOL1, PEX6, SLCO1A2, TYMP, RBM4, H1-1

Decreased expression (300):
OPN1LW TSPY3 MRPS10 LCA5L MAP7D2 ZNF821 MMP9 SPTLC1 NR4A3 MMP2 PPT1 LINC00608 USP29 CUL4A OR8G2P LINC00208 AFAP1L2 SHCBP1L CACNG5 KCNK13 TRERF1 OR5AK2 HUS1B AXIN2 LST1
FASTKD2 C1QTNF2 NTN1 TMEM238L SLAMF7 KLHDC7B EIF3D PSMB9 WIF1 SIGLEC9 OFCC1 PRKCA ADH5 MPO TBX21 IL33R TRPV3 S100A7A CDNF MAGEB4 MPPE1 ADCYAP1 CLDN6 ZNF22-AS1 WDFY4
LYPLAL1 HLA-DRB4 C16orf78 HIPK4 MBD3L1 HLA-DRB5 SPNS2 IL22RA2 TCF19 OR2W1 ABLIM2 CNTN1 GPBP1 SEL1L3 KIF5A CACUL1 KRABD1 OR1A1 SERPINB1 TTTY5 DQX1 MYL4 CILK1 SPATA4 CFAP144
AMPH CIMAP3 CLSTN2 SCGB1C1 TSPY4 RAB39B RAET1E MMP27 C15orf62 CPA6 ZNF790 TBC1D13 FGB TIPE3 SPTBN4 CRISP3 LEFTY1 CFAP206 OTOP1 DLL3 TSGA10IP EYA2 CTF1 FOXJ3 LSAMP
LINC00612 MPHOSPH6 DKFZp434L192 MASP1 WFDC8 AHCYL2 KRT38 SLC14A1 SLC30A8 EGFR MIMS1 AQP8 IZUMO2 STK11 C1QL3 ENTPD1 SPNS3 GGTLC1 SNED1 PRKD2 INSM1 KRT77 PGCKA1 KDM5D CLPSL2
DCLK1 SERPINB3 NIT2 DNAJC9 CSNK2A1 IL12A ANAPC16 FGF1 BPI FAM225B KRTAP13-3 ZNF563 ZNF440 SOHLH1 BPIFB4 MAGEB10 LOC100128374 SPRYD7 BORCS5 LOC100505549 TRIM49 HMCN1 ENDOG CNTNAP3B HADHB
MTNR1A LTC4S POPDC1 SHISA5 ITGB3 PFDN2 HAUS3 RUNX2 TOLLIP PAX7 RFTN1 ZBED11 ITLN2 GLP1R PRKAR2B FAM120AOS RHOH SEMG2 XAGE5 KLRG1 CD52 INSL4 ATP10A LONRF1 GPX7
FAP ARHGAP31 HCG4B KRTAP4-7 SPACA9 ADRA2B GEMIN4 CCT4 PPFIA4 C5orf47 ZNF497 PTH1R PIN1P1 GIMAP5 S100A1 TREML4 TMC1 ZC4H2 GARIN5B ZNF80 ZNF415 ZNF683 PPP6C CXorf65 NBPF22P
HLA-DRB6 LINC01549 PDCD10 NOP14-AS1 MFAP2 LOC728637 TRAF3IP3 GLYAT RPRM CIB4 GAB3 GABRQ ACVRL1 CDH1 CYP4F11 TBL2 CCT8L2 PFKFB1 DIPK1B ADIPOQ DTX1 NPL CLEC4D POGLUT1 SEMA5A
CFHR1 TMEM8B CH25H APOBEC2 MID2 FCRLB SLC22A9 ZFPM2 HEY1 GABRG1 C7 TMEM26 KCTD16 SAMD8 MVD ZNF215 MPEG1 RECK PARS2 ITGB2 GCLC LIMS1 TRIM54 PPBP FANCF
PDCD11 RPL34 USPL1 LY6K ERVV-1 MNAT1 ZNF646 RYR1 NIBAN1 BDKRB2 NDUFAB1 MMP3 MMP12 SLC6A11 SLC25A18 FGF13 RGS9 GCSAML NEFM RPS6KA1 ABHD1 NLRP11 RNF208 RDH14 TMEM132B
SAXO4 CCR5 LIMK1 USP41P ACSM1 EPM2AIP1 ELOA OR2W3 LRRC20 LRRC3B ACRV1 RET SLC49A3 CSF3R IL18R1 IL10RA LOC100128108 NOSTRIN ATF7 GIPC3 TNFRSF10C GATM GALR1 SLC20A1 WASF3
